# NCF1

Organism: Homo sapiens
Source: Harmonizome dataset LINCS L1000 CMAP CRISPR Knockout Consensus Signatures
Set type: gene perturbation
Association: gene-gene associations by differential expression of gene A following perturbation of gene B
Measurement: gene expression by L1000 assay

neutrophil cytosolic factor 1. The protein encoded by this gene is a 47 kDa cytosolic subunit of neutrophil NADPH oxidase. This oxidase is a multicomponent enzyme that is activated to produce superoxide anion. Mutations in this gene have been associated with chronic granulomatous disease. [provided by RefSeq, Jul 2008] (NCBI Entrez Gene Database, 653361)

Increased expression (250):
IL1RN, FABP4, ACKR3, TLR4, ANXA3, GNG11, CSTA, TM4SF1, AZGP1, LSM5, GCA, AUTS2, ZNF589, CFD, IL32, CRYAB, G0S2, GATA6, AK4, ZBTB18, TLCD3A, CPE, KRT18, S100A8, RNASE1,
CASP2, CST3, HMOX1, MN1, CTSZ, AKR1C3, PPP1R3C, RAB32, IFI27, LY96, MFAP5, NUPR1, ACKR1, AREG, ABHD4, VWF, TUBA4A, CD36, AMIGO2, TRIM16, SLC38A1, ALOX5AP, KLK11, HSPB8, LMCD1,
CST7, COMP, PLIN1, KANK1, TNFRSF25, TNFAIP6, CXCL11, COX7A1, SIRPA, IL1B, QKI, SERPINB1, CCL20, SCGB1D2, SELENOP, S100A9, GASK1B, C1QB, MAFB, ADM, BCL2A1, TNFAIP8, AQP9, TRIM22, APOD,
SLC31A2, RHOBTB1, ADIPOQ, MANSC1, LGALS4, GTF2H5, TCF4, HSPB7, RPS27L, PTHLH, SERPINB2, ASPH, SCGB2A2, FGF13, DSE, FPR1, KCNE4, WTAP, CYFIP2, TPM4, SMAD4, CEACAM6, DKK3, BIK, GZMK,
CD52, P2RY14, PALLD, LCP1, SUPV3L1, TFEC, DNAJB4, ABLIM1, GZMA, STK17A, ARPP19, DMAC2L, CTSS, RASSF2, IL18, CDKN1A, FYB1, GUSBP3, FGFBP1, LYZ, DNAJC12, CFB, PTPRM, KCTD12, SERPINB5,
IFNGR1, F8, ODC1, UQCR11, CLU, CSF2RB, PERP, MCUB, STC2, ZBED2, NAT1, PMP22, CD2, FHL1, PCNA, PLBD1, FIS1, NIBAN1, KRT13, GNLY, SH3BP4, CCL19, CDC42SE1, TUFT1, MMD,
UPP1, ARPC3, KLK10, SPRR2B, RPS4Y1, DOK5, MNDA, CTSF, JMJD6, PSTPIP2, TPD52L1, COL11A1, RARRES2, TNFRSF9, F2RL1, HNMT, DCK, PTPRE, ECHDC3, ATF3, ARPC2, EDN1, NDUFC1, SLC15A3, CALD1,
RIT1, TCL1A, SLC2A6, CCL4, IRF8, IGFBP2, MARCHF1, PDE4DIP, REC8, GZMB, RASIP1, DENND5A, COMMD10, CRIP1, CPB1, PHLDA1, ADAM12, NDRG1, ZMAT3, HCP5, IDO1, TSC22D2, NELL1, RAMP1, MYRF,
KDM6A, TPM2, FBXL5, CXCL10, IL15, ACTC1, SPP1, ITGAM, ITM2A, ABCA1, TGFBR3, NCF1C, IRF9, FRS2, ATP5F1E, QDPR, MS4A4A, NAV3, MAP7, DUSP2, ITGA6, TSPYL1, ACSL1, LGALS8, EIF1AY,
GATM, TRAF5, N4BP1, IFNG, TGIF1, ZMYM2, CAVIN1, BIN1, PTGDS, C1QA, PRF1, HIPK3, AK1, TIGAR, PLCB4, POLR2D, RNF13, CSRP2, FGR, MRPS28, S100A12, UBE2D1, NDUFS4, TYROBP, COL8A1

Decreased expression (250):
CHP1, TBX2, SLC26A2, ID1, RB1, IGFBP5, CA2, PCDH9, RCBTB2, MMP7, PROM1, LGALS1, RHOBTB3, FCGBP, XPO7, C3, PTN, NUSAP1, ID3, SFTPB, GANAB, GRAMD1C, SCGB1A1, HEY1, ASS1,
VEGFA, POU2AF1, HS2ST1, CHST2, SIRT3, CDCA4, OBSL1, STEAP3, SLC4A4, APLP2, NBPF10, MBOAT7, MSMB, PIP5K1B, SPRY4, FAM120A, COL1A2, ZFP36L2, KRT19, NEAT1, SFTPA2, PTCH1, POSTN, EPS8, A2M,
PLPP3, MYH10, JCHAIN, ZG16, ZNF331, CENPE, SLC34A2, LTBP1, PCCA, LY6E, MOXD1, NR2F1, TMEM158, NID2, CYBA, FGF9, HCRTR1, ATP1A1, HMGCS2, PDGFRA, UGT2B17, OAT, SEC14L1, ITM2C, TPX2,
LUM, CDC45, SLC26A3, ARNT2, ST6GALNAC2, GATA2, SLC35E2B, PTPN3, CHEK1, ETFB, ADCY1, SLC15A2, SPINT1, SULT1A1, AHNAK, LPCAT1, EIF3D, PKD1P1, RXRA, TPBG, FOXC1, BSG, MAN1C1, KANK2, MYBL2,
EDNRA, TMT1A, HELLS, APOBEC3B, PRKCSH, NID1, DHDDS, MT1F, LTF, SDHA, SLC6A8, MDK, NT5DC2, ID4, PRPF4, LAMP5, POR, EIF5A, MEF2C, TOMM20, CA12, RARRES1, HGF, ORC1, PRKCA,
SCN3A, TRIP13, TRHDE, SERPINA1, GTSE1, KRT7, DDR2, SSRP1, C14orf132, MS4A12, SATB2, SRPRA, AKT1, ICMT, EIF2AK2, FLRT3, ACSF2, NPIPA1, SLC24A3, NCAM1, COX15, PNMA8A, EXO1, EZR, PRSS12,
BLTP2, CEP15, CANX, DMD, DDX42, RAP2A, SULT1A2, CSPP1, CUTA, IARS2, MCM3AP, MCCC1, CCDC47, GLB1L2, THG1L, KRT20, ISYNA1, EYA2, EPCAM, DNMT3B, KIF20A, OXA1L, SERPINB4, KIF23, DHRS11,
LAMA4, P4HB, HIC2, KIF3A, PI4KA, AQP8, EDN3, FGFR3, DLG5, ERGIC3, PFN2, MT1E, AGRN, CAMK2N1, LAMC1, SEMA4C, IK, NPY, KDELR1, SDHAP1, FAM3C, PRR7, TEX261, NASP, NOTCH3,
TAPBP, LMO2, TENT4A, LRP4, TST, MAN1A2, GUCA2A, DTX4, WIF1, PLEKHA5, RPN2, NUP85, ZIC1, ASF1B, SHC1, IGFBP4, CD177, MKI67, PACSIN2, ANP32B, SUSD4, TOP1, ADGRG1, FJX1, BAMBI,
OSR2, SERPINB3, MTMR4, PBX3, RAB36, TIMM9, BAHCC1, DDX11, CS, IRAK3, CLDN10, RAD51, ABHD11, TFDP1, CDC20, FUS, C2CD5, GABRP, PCSK1N, RBBP8, UCP2, OGDHL, CSNK2A2, FXYD2, LETMD1

Link: https://ncbi.nlm.nih.gov/gene/653361
